# CPC017 A549 24H-er 27319 maleate-10.0

Organism: Homo sapiens
Source: Enrichr library LINCS L1000 Chem Pert
Set type: genes differentially expressed after treatment with a drug or compound
Resource: https://clue.io/

Up-regulated or higher (108):
AGXT, ANK1, APRT, ARHGAP19, ARHGAP22, ASCL1, ASMT, ATAD2, ATP5F1D, ATXN2L, B3GALT4, BCL7C, C2orf68, C2orf72, C6orf62, CA4, CACTIN, CAST, CCNA2, CCND2, CCR9, CD4, CD7, CD93, CEP104,
CLCN4, CLEC7A, CMAS, CTSE, DNAH3, DPT, EFR3B, EI24, EIF5A, EPHX2, ESR1, GGCX, GJB3, GNAI2, GNAI3, GPC4, GTF2E2, HCG4B, HDAC6, HNRNPA3, HNRNPL, ICAM3, IER3, ITGB6, KCNJ12,
KCNJ3, KDM4A, KLF9, LETM1, LIMCH1, LMO4, LOC220594, LONP2, LOXL2, LSM14A, LYRM1, MAPRE3, MARCKS, MLNR, NEU2, NOS2, NPAS1, NPEPL1, NPR2, NR3C1, ODR4, P4HA2, PDE4DIP, PKLR, POLR2B,
PPFIBP2, PPIA, PRDM5, PRDM9, PTPRF, PTPRJ, PTPRO, RAD50, REEP4, RPA1, RPAIN, RPL18, RREB1, SESN1, SLC38A6, SSBP2, ST8SIA3, SULT1E1, TAF1A, TALDO1, TANC2, TAOK2, TAX1BP1, TCF20, TCP10L3,
TNFAIP8, TOX, UBAP2L, ULK2, VCAM1, WASHC3, WNT7A, WSB2

Down-regulated or lower (69):
- ABHD2 (abhydrolase domain containing 2, acylglycerol lipase)
- AGL (amylo-alpha-1,6-glucosidase and 4-alpha-glucanotransferase)
- AKAP13 (A-kinase anchoring protein 13)
- AMZ2 (archaelysin family metallopeptidase 2)
- ANKRD12 (ankyrin repeat domain 12)
- AOX1 (aldehyde oxidase 1)
- APBB2 (amyloid beta precursor protein binding family B member 2)
- APP (amyloid beta precursor protein)
- ARF4 (ARF GTPase 4)
- ARID5A (AT-rich interaction domain 5A)
- ASCC3 (activating signal cointegrator 1 complex subunit 3)
- ASCL1 (achaete-scute family bHLH transcription factor 1)
- ATP6V1D (ATPase H+ transporting V1 subunit D)
- B3GALT1 (beta-1,3-galactosyltransferase 1)
- BNC2 (basonuclin zinc finger protein 2)
- BRINP3 (BMP/retinoic acid inducible neural specific 3)
- C2CD2 (C2 calcium dependent domain containing 2)
- CCL5 (C-C motif chemokine ligand 5)
- CD248 (CD248 molecule)
- CD81 (CD81 molecule)
- CENPC (centromere protein C)
- CIITA (class II major histocompatibility complex transactivator)
- CLN3 (CLN3 lysosomal/endosomal transmembrane protein, battenin)
- COPS8 (COP9 signalosome subunit 8)
- CRB1 (crumbs cell polarity complex component 1)
- CREB1 (cAMP responsive element binding protein 1)
- CROCC (ciliary rootlet coiled-coil, rootletin)
- CSPG5 (chondroitin sulfate proteoglycan 5)
- CSRP1 (cysteine and glycine rich protein 1)
- DCAF6 (DDB1 and CUL4 associated factor 6)
- DDO (D-aspartate oxidase)
- DHX29 (DExH-box helicase 29)
- EHMT1 (euchromatic histone lysine methyltransferase 1)
- EIF1AX (eukaryotic translation initiation factor 1A X-linked)
- EIF4EBP1 (eukaryotic translation initiation factor 4E binding protein 1)
- EML3 (EMAP like 3)
- EMX1 (empty spiracles homeobox 1)
- EP300 (EP300 lysine acetyltransferase)
- EPHA3 (EPH receptor A3)
- ETFB (electron transfer flavoprotein subunit beta)
- FAM163A (family with sequence similarity 163 member A)
- FBXO11 (F-box protein 11)
- FGFR3 (fibroblast growth factor receptor 3)
- FLAD1 (flavin adenine dinucleotide synthetase 1)
- FRZB (frizzled related protein)
- GABRG2 (gamma-aminobutyric acid type A receptor subunit gamma2)
- GNG5 (G protein subunit gamma 5)
- GPRC5B (G protein-coupled receptor class C group 5 member B)
- HFE (homeostatic iron regulator)
- HPRT1 (hypoxanthine phosphoribosyltransferase 1)
- LAMA3 (laminin subunit alpha 3)
- LRP10 (LDL receptor related protein 10)
- METRN (meteorin, glial cell differentiation regulator)
- MICALL1 (MICAL like 1)
- PAICS (phosphoribosylaminoimidazole carboxylase and phosphoribosylaminoimidazolesuccinocarboxamide synthase)
- PIGB (phosphatidylinositol glycan anchor biosynthesis class B)
- PLA2G4A (phospholipase A2 group IVA)
- RBM15B (RNA binding motif protein 15B)
- RTL10 (retrotransposon Gag like 10)
- SATB1 (SATB homeobox 1)
- SCAND1 (SCAN domain containing 1)
- SOCS2 (suppressor of cytokine signaling 2)
- STAT5B (signal transducer and activator of transcription 5B)
- TMEM258 (transmembrane protein 258)
- TPD52L2 (TPD52 like 2)
- TSKU (tsukushi, small leucine rich proteoglycan)
- UBE2J1 (ubiquitin conjugating enzyme E2 J1)
- UBE3B (ubiquitin protein ligase E3B)
- UBE3C (ubiquitin protein ligase E3C)
